GSE62843,GSE64370 4 V 5 FURAN MOUSE
Mus musculus, Enrichr library RummaGEO DrugPerturbations 2025

Study: GSE62843, GSE64370
Set type: genes differentially expressed after treatment with a drug or compound
Resource: https://rummageo.com/

Up-regulated or higher (46):
Actb, Aox1, Arcn1, Arpc5l, Atp13a3, Btg2, Calm1, Ccng1, Ccser2, Cct6a, Cdkn3, Dusp6, Eif4e, Ephx1, Etnk1, Fndc3b, Gabarapl2, Gclc, Gfpt1, Glud1, Ide, Ikbkg, Insig1, Jtb, Jun,
Klf6, Lrrc58, Mars2, Morf4l2, Nek6, Nucleolin, Polr2a, Ppp4r3a, Rock2, Rybp, Septin11, Serp1, Serpina7, Slc41a2, Sp3, Sqstm1, Ssr1, Trp53inp1, Tubb2a, Ugdh, Zrsr2

Down-regulated or lower (31):
- Ndrg2 (N-myc downstream regulated gene 2)
- Sema4g (sema domain, immunoglobulin domain (Ig), transmembrane domain (TM) and short cytoplasmic domain, (semaphorin) 4G)
- Klhl3 (kelch-like 3)
- Cobll1 (Cobl-like 1)
- Fbxo21 (F-box protein 21)
- Nfix (nuclear factor I/X)
- Cyp46a1 (cytochrome P450, family 46, subfamily a, polypeptide 1)
- Tmc3 (transmembrane channel-like gene family 3)
- Nr1i3 (nuclear receptor subfamily 1, group I, member 3)
- Dixdc1 (DIX domain containing 1)
- Ddx17 (DEAD box helicase 17)
- Tesc (tescalcin)
- Lrrc27 (leucine rich repeat containing 27)
- Ido2 (indoleamine 2,3-dioxygenase 2)
- Mdm4 (MDM4 regulator of p53)
- Amdhd1 (amidohydrolase domain containing 1)
- Parva (parvin, alpha)
- Ssh2 (slingshot protein phosphatase 2)
- Ogt (O-linked N-acetylglucosamine (GlcNAc) transferase (UDP-N-acetylglucosamine:polypeptide-N-acetylglucosaminyl transferase))
- Hsd17b6 (hydroxysteroid (17-beta) dehydrogenase 6)
- Slc27a2 (solute carrier family 27 (fatty acid transporter), member 2)
- Gprasp2 (G protein-coupled receptor associated sorting protein 2)
- Mylk (myosin, light polypeptide kinase)
- Srsf5 (serine and arginine-rich splicing factor 5)
- Prodh (proline dehydrogenase)
- Nlrp6 (NLR family, pyrin domain containing 6)
- Slco2b1 (solute carrier organic anion transporter family, member 2b1)
- Efcab3 (EF-hand calcium binding domain 3)
- Rsrp1 (arginine/serine rich protein 1)
- Agxt2 (alanine-glyoxylate aminotransferase 2)
- Slc10a5 (solute carrier family 10 (sodium/bile acid cotransporter family), member 5)
